# LJP005 MCF10A 24H-torin-2-0.37

Organism: Homo sapiens
Source: Enrichr library LINCS L1000 Chem Pert
Set type: genes differentially expressed after treatment with a drug or compound
Resource: https://clue.io/

Up-regulated or higher (127):
- CCNG2 (cyclin G2)
- GPC4 (glypican 4)
- EAPP (E2F associated phosphoprotein)
- LDOC1 (LDOC1 regulator of NFKB signaling)
- NAV2 (neuron navigator 2)
- FBXW4 (F-box and WD repeat domain containing 4)
- CFD (complement factor D)
- NUPR1 (nuclear protein 1, transcriptional regulator)
- CHI3L1 (chitinase 3 like 1)
- CD9 (CD9 molecule)
- MZT2A (mitotic spindle organizing protein 2A)
- VEGFC (vascular endothelial growth factor C)
- RGS5 (regulator of G protein signaling 5)
- SULF1 (sulfatase 1)
- FAXDC2 (fatty acid hydroxylase domain containing 2)
- TM4SF1 (transmembrane 4 L six family member 1)
- F13A1 (coagulation factor XIII A chain)
- TSC22D3 (TSC22 domain family member 3)
- FILIP1L (filamin A interacting protein 1 like)
- SOX4 (SRY-box transcription factor 4)
- PGGHG (protein-glucosylgalactosylhydroxylysine glucosidase)
- LTBP2 (latent transforming growth factor beta binding protein 2)
- AMOTL2 (angiomotin like 2)
- TUBB2B (tubulin beta 2B class IIb)
- H2AC6 (H2A clustered histone 6)
- TPP1 (tripeptidyl peptidase 1)
- ITGBL1 (integrin subunit beta like 1)
- AREG (amphiregulin)
- SNHG32 (small nucleolar RNA host gene 32)
- FEZ1 (fasciculation and elongation protein zeta 1)
- STXBP1 (syntaxin binding protein 1)
- SNCA (synuclein alpha)
- FAM50A (family with sequence similarity 50 member A)
- SPATA20 (spermatogenesis associated 20)
- TXNIP (thioredoxin interacting protein)
- HBP1 (HMG-box transcription factor 1)
- SLC67A1 (solute carrier family 67 member 1)
- GADD45A (growth arrest and DNA damage inducible alpha)
- BTG1 (BTG anti-proliferation factor 1)
- VWF (von Willebrand factor)
- RIOK3 (RIO kinase 3)
- SOS2 (SOS Ras/Rho guanine nucleotide exchange factor 2)
- SYT17 (synaptotagmin 17)
- FBLN1 (fibulin 1)
- KLHL24 (kelch like family member 24)
- IDS (iduronate 2-sulfatase)
- GULP1 (GULP PTB domain containing engulfment adaptor 1)
- ITGB2 (integrin subunit beta 2)
- DNAJB2 (DnaJ heat shock protein family (Hsp40) member B2)
- FBLN2 (fibulin 2)
- MUC1 (mucin 1, cell surface associated)
- GSN (gelsolin)
- LGALS3 (galectin 3)
- DDAH2 (DDAH family member 2, ADMA-independent)
- PRSS8 (serine protease 8)
- XIST (X inactive specific transcript)
- ITGB4 (integrin subunit beta 4)
- EFEMP2 (EGF-like fibulin extracellular matrix protein 2)
- MET (MET proto-oncogene, receptor tyrosine kinase)
- EPAS1 (endothelial PAS domain protein 1)
- ABCC3 (ATP binding cassette subfamily C member 3)
- CAPG (capping actin protein, gelsolin like)
- NOTCH2NLA (notch 2 N-terminal like A)
- YPEL5 (yippee like 5)
- DKK3 (dickkopf Wnt signaling pathway inhibitor 3)
- WNK1 (WNK lysine deficient protein kinase 1)
- EGFR (epidermal growth factor receptor)
- MAOA (monoamine oxidase A)
- LTBP1 (latent transforming growth factor beta binding protein 1)
- COL10A1 (collagen type X alpha 1 chain)
- CFLAR (CASP8 and FADD like apoptosis regulator)
- ZBTB16 (zinc finger and BTB domain containing 16)
- GLUL (glutamate-ammonia ligase)
- RGCC (regulator of cell cycle)
- ATP8B1 (ATPase phospholipid transporting 8B1)
- SFTPA2 (surfactant protein A2)
- ELMO3 (engulfment and cell motility 3)
- ITGAV (integrin subunit alpha V)
- EFNA1 (ephrin A1)
- SQSTM1 (sequestosome 1)
- SULT1A1 (sulfotransferase family 1A member 1)
- AHNAK2 (AHNAK nucleoprotein 2)
- SLCO2A1 (solute carrier organic anion transporter family member 2A1)
- SFTPB (surfactant protein B)
- RBKS (ribokinase)
- LOXL1 (lysyl oxidase like 1)
- ORAI3 (ORAI calcium release-activated calcium modulator 3)
- TFPI (tissue factor pathway inhibitor)
- PTK2B (protein tyrosine kinase 2 beta)
- NT5E (5'-nucleotidase ecto)
- POLD4 (DNA polymerase delta 4, accessory subunit)
- BNIP3L (BCL2 interacting protein 3 like)
- LXN (latexin)
- COCH (cochlin)
- AQP1 (aquaporin 1 (Colton blood group))
- STK26 (serine/threonine kinase 26)
- MINDY1 (MINDY lysine 48 deubiquitinase 1)
- DOCK9 (dedicator of cytokinesis 9)
- CRIP1 (cysteine rich protein 1)
- CBLB (Cbl proto-oncogene B)
- CST1 (cystatin SN)
- NPIPB3 (nuclear pore complex interacting protein family member B3)
- GPX4 (glutathione peroxidase 4)
- STX1A (syntaxin 1A)
- SLC1A1 (solute carrier family 1 member 1)
- PDGFC (platelet derived growth factor C)
- MYO6 (myosin VI)
- PNRC1 (proline rich nuclear receptor coactivator 1)
- FN1 (fibronectin 1)
- MAP1B (microtubule associated protein 1B)
- IGBP1 (immunoglobulin binding protein 1)
- MAF (MAF bZIP transcription factor)
- PIK3IP1 (phosphoinositide-3-kinase interacting protein 1)
- ADIRF (adipogenesis regulatory factor)
- INPP4B (inositol polyphosphate-4-phosphatase type II B)
- MAN2A1 (mannosidase alpha class 2A member 1)
- SELENOP (selenoprotein P)
- GAS6 (growth arrest specific 6)
- VAT1 (vesicle amine transport 1)
- NINJ2 (ninjurin 2)
- PLVAP (plasmalemma vesicle associated protein)
- ZNF91 (zinc finger protein 91)
- KLF7 (KLF transcription factor 7)
- DEPP1 (DEPP autophagy regulator 1)
- GAA (alpha glucosidase)
- SPOCK1 (SPARC (osteonectin), cwcv and kazal like domains proteoglycan 1)
- WDR45 (WD repeat domain 45)

Down-regulated or lower (110):
- ABCE1 (ATP binding cassette subfamily E member 1)
- ANP32E (acidic nuclear phosphoprotein 32 family member E)
- ASF1B (anti-silencing function 1B histone chaperone)
- ASRGL1 (asparaginase and isoaspartyl peptidase 1)
- ATAD2 (ATPase family AAA domain containing 2)
- ATP1B1 (ATPase Na+/K+ transporting subunit beta 1)
- BCHE (butyrylcholinesterase)
- BDH1 (3-hydroxybutyrate dehydrogenase 1)
- BIRC5 (baculoviral IAP repeat containing 5)
- CCNA2 (cyclin A2)
- CCNF (cyclin F)
- CCT2 (chaperonin containing TCP1 subunit 2)
- CDC25A (cell division cycle 25A)
- CDC6 (cell division cycle 6)
- CDCA4 (cell division cycle associated 4)
- CDK1 (cyclin dependent kinase 1)
- CDKN3 (cyclin dependent kinase inhibitor 3)
- CEP55 (centrosomal protein 55)
- CSE1L (chromosome segregation 1 like)
- CXCL1 (C-X-C motif chemokine ligand 1)
- CXCL8 (C-X-C motif chemokine ligand 8)
- DBF4 (DBF4-CDC7 kinase regulatory subunit)
- DEPDC1 (DEP domain containing 1)
- DERA (deoxyribose-phosphate aldolase)
- DKC1 (dyskerin pseudouridine synthase 1)
- DNAJC9 (DnaJ heat shock protein family (Hsp40) member C9)
- DONSON (DNA replication fork stabilization factor DONSON)
- DTL (denticleless E3 ubiquitin protein ligase adapter)
- EXO1 (exonuclease 1)
- EZH2 (enhancer of zeste 2 polycomb repressive complex 2 subunit)
- FEN1 (flap structure-specific endonuclease 1)
- GAS1 (growth arrest specific 1)
- GCH1 (GTP cyclohydrolase 1)
- GINS1 (GINS complex subunit 1)
- GINS2 (GINS complex subunit 2)
- GLIPR1 (GLI pathogenesis related 1)
- H4C3 (H4 clustered histone 3)
- HSPD1 (heat shock protein family D (Hsp60) member 1)
- HSPH1 (heat shock protein family H (Hsp110) member 1)
- IFIT1 (interferon induced protein with tetratricopeptide repeats 1)
- ILF2 (interleukin enhancer binding factor 2)
- KIF14 (kinesin family member 14)
- KIF20A (kinesin family member 20A)
- KPNA2 (karyopherin subunit alpha 2)
- LAPTM4B (lysosomal protein transmembrane 4 beta)
- LBR (lamin B receptor)
- LIG1 (DNA ligase 1)
- LMNB1 (lamin B1)
- MCAM (melanoma cell adhesion molecule)
- MCM10 (minichromosome maintenance 10 replication initiation factor)
- MCM2 (minichromosome maintenance complex component 2)
- MCM3 (minichromosome maintenance complex component 3)
- MCM4 (minichromosome maintenance complex component 4)
- MCM5 (minichromosome maintenance complex component 5)
- MCM6 (minichromosome maintenance complex component 6)
- MCM7 (minichromosome maintenance complex component 7)
- MSH2 (mutS homolog 2)
- MSH6 (mutS homolog 6)
- MYBL2 (MYB proto-oncogene like 2)
- MYCBP (MYC binding protein)
- NAV3 (neuron navigator 3)
- NCAPG (non-SMC condensin I complex subunit G)
- NCAPG2 (non-SMC condensin II complex subunit G2)
- NOLC1 (nucleolar and coiled-body phosphoprotein 1)
- NOP56 (NOP56 ribonucleoprotein)
- NUSAP1 (nucleolar and spindle associated protein 1)
- PARP2 (poly(ADP-ribose) polymerase 2)
- PBK (PDZ binding kinase)
- PCNA (proliferating cell nuclear antigen)
- PDZRN3 (PDZ domain containing ring finger 3)
- PEG3 (paternally expressed 3)
- PHGDH (phosphoglycerate dehydrogenase)
- PLK1 (polo like kinase 1)
- POLE2 (DNA polymerase epsilon 2, accessory subunit)
- POLR3K (RNA polymerase III subunit K)
- PPIF (peptidylprolyl isomerase F)
- PRC1 (protein regulator of cytokinesis 1)
- PRMT1 (protein arginine methyltransferase 1)
- PRPS1 (phosphoribosyl pyrophosphate synthetase 1)
- PSAT1 (phosphoserine aminotransferase 1)
- PSME2 (proteasome activator subunit 2)
- QDPR (quinoid dihydropteridine reductase)
- RANBP1 (RAN binding protein 1)
- RFC2 (replication factor C subunit 2)
- RFC3 (replication factor C subunit 3)
- RFC4 (replication factor C subunit 4)
- RRM1 (ribonucleotide reductase catalytic subunit M1)
- RRM2 (ribonucleotide reductase regulatory subunit M2)
- SCGB1D2 (secretoglobin family 1D member 2)
- SCGB2A1 (secretoglobin family 2A member 1)
- SDF2L1 (stromal cell derived factor 2 like 1)
- SHCBP1 (SHC binding and spindle associated 1)
- SHQ1 (SHQ1, H/ACA ribonucleoprotein assembly factor)
- SKP2 (S-phase kinase associated protein 2)
- SMC2 (structural maintenance of chromosomes 2)
- SMC4 (structural maintenance of chromosomes 4)
- SNAP25 (synaptosome associated protein 25)
- SORD (sorbitol dehydrogenase)
- TACC3 (transforming acidic coiled-coil containing protein 3)
- TFDP1 (transcription factor Dp-1)
- TFRC (transferrin receptor)
- TMEM97 (transmembrane protein 97)
- TRIP13 (thyroid hormone receptor interactor 13)
- TSPAN8 (tetraspanin 8)
- TYMS (thymidylate synthetase)
- UBE2S (ubiquitin conjugating enzyme E2 S)
- USP1 (ubiquitin specific peptidase 1)
- VRK1 (VRK serine/threonine kinase 1)
- ZWILCH (zwilch kinetochore protein)
- ZWINT (ZW10 interacting kinetochore protein)
